Gene set: MLXIPL
Species: Homo sapiens
Database: Harmonizome dataset CM4AI KOLF21J CRISPRi Gene Perturbation Atlas
Description: MLX interacting protein-like. This gene encodes a basic helix-loop-helix leucine zipper transcription factor of the Myc/Max/Mad superfamily. This protein forms a heterodimeric complex and binds and activates, in a glucose-dependent manner, carbohydrate response element (ChoRE) motifs in the promoters of triglyceride synthesis genes. The gene is deleted in Williams-Beuren syndrome, a multisystem developmental disorder caused by the deletion of contiguous genes at chromosome 7q11.23. [provided by RefSeq, Jul 2008] (NCBI Entrez Gene Database, 51085)
Set type: gene perturbation
Association: gene-gene perturbation associations by differential expression of gene A following perturbation of gene B
Measurement: gene expression by RNA-seq

Increased expression (217):
NTRK2 ZNF467 CAPNS2 DDN CCNB3 CXorf65 KCNJ4 FETUB GFAP XCL1 OLFM4 SLC35G5 PCDHB6 NDRG1 HLF CD6 PARP3 FGD2 CHRNG ENTHD1 OR4F17 IL22RA2 TEX13A ADH1B SLC23A1
NMUR2 STEAP4 KIAA1755 NR4A3 LHX6 SGCA RNASE8 RNASE9 SNAI2 HOXB1 ITIH3 BFSP2 TCAF2 UNC45B RFPL3 BIRC3 LCN15 SLC28A2 CELA1 CLEC5A DRGX OXT OR51A4 SCPPPQ1 AVPR1B
ADGRG7 SMLR1 IFIT1B PAPOLB TREX2 SAG KRABD1 OR51M1 LY6H YIPF7 G6PC1 OR1R1 TBC1D3I CPNE8-AS1 H2BK1 PEAK3 GSTT4 TEX55 CFAP206 DEFB131B JAML C1QC F5 NHLRC4 IL6
AMHR2 CKM TRIM60 ARL5C KLHL33 CCIN PCDHA8 SECTM1 BHLHA9 MYH15 PRG3 COX8C VCX3B CNTFR GLIPR1L2 EXOC3L4 PIWIL1 SLC12A3 PLCB4 RNF113B NRN1 SPAG11B C2orf66 EMX2 TRADD
TREH CLEC4G GABRR2 TBXA2R PCDHGA4 CYP1A1 NOX1 ERICH4 CABP7 RANBP3L TFAP2A CCDC154 SEMG1 KCNK9 SHOX2 CNTF COX7B2 ISL1 COMP CLEC1A SLC25A31 KCNA1 KCNA2 SMPD3 ZNF831
SRD5A2 EIF4E1B DCT INSM1 DLX3 KLK12 DNAJB13 CALR3 OCM TG ZC3H12D GFRAL SYNGR4 ITGAD PLA2G4E NLRP3 CEACAM20 WFDC10A SERPINC1 GPR17 NR2E1 IL33 LST1 TCN1 TMEM191B
FGF10 IL17F CHRDL2 NUTM2F OR8H1 MAGEB17 C4BPA IFNK NPC1L1 OR10G3 PRR15L APOL3 CARD9 NEUROD2 NLRP9 TAS2R42 DDX6 HDGF TMEM97 LIN54 FLVCR1 ANKFN1 LTN1 CCDC92 RNF149
CFAP44 NCOR1 ABCG5 LOX POPDC2 BOD1L1 LPIN1 MIA2 ELF1 CYTH2 MRPL10 NFKB1 MYOM3 ZNF22 MICAL1 PCDHGB1 FAM221A METTL16 SPR EEF1AKMT2 DENND5B SBK1 SLC36A4 CREBBP ZFP42
FAM20C RASD1 TRIM65 SYNGR1 LZIC ZNF789 MCAT HSPB1 WDR19 GRK4 ACTL6A GRHL2 KCNA3 BTNL9 LRIF1 ZNF226 UTP25

Decreased expression (110):
- C19orf67 (chromosome 19 open reading frame 67)
- ADRA1D (adrenoceptor alpha 1D)
- CCNO (cyclin O)
- ZBED6 (zinc finger BED-type containing 6)
- TMEM86B (transmembrane protein 86B)
- COX7A1 (cytochrome c oxidase subunit 7A1)
- OR1F1 (olfactory receptor family 1 subfamily F member 1)
- CARD6 (caspase recruitment domain family member 6)
- PCDHB11 (protocadherin beta 11)
- CLCNKA (chloride voltage-gated channel Ka)
- CMTM2 (CKLF like MARVEL transmembrane domain containing 2)
- TNFRSF19 (TNF receptor superfamily member 19)
- STAB1 (stabilin 1)
- MMP10 (matrix metallopeptidase 10)
- P2RY8 (P2Y receptor family member 8)
- TMPRSS11D (transmembrane serine protease 11D)
- CA1 (carbonic anhydrase 1)
- SLC26A4 (solute carrier family 26 member 4)
- GADL1 (GAD like acidic amino acid decarboxylase 1)
- MS4A4E (membrane spanning 4-domains A4E)
- TMEM217 (transmembrane protein 217)
- LRRD1 (leucine rich repeats and death domain containing 1)
- C16orf86 (chromosome 16 open reading frame 86)
- COL15A1 (collagen type XV alpha 1 chain)
- PTK6 (protein tyrosine kinase 6)
- PTGS1 (prostaglandin-endoperoxide synthase 1)
- PDE7B (phosphodiesterase 7B)
- TPPP (tubulin polymerization promoting protein)
- TMEM235 (transmembrane protein 235)
- MRPL43 (mitochondrial ribosomal protein L43)
- PLET1 (placenta expressed transcript 1)
- GABRR1 (gamma-aminobutyric acid type A receptor subunit rho1)
- H4C3 (H4 clustered histone 3)
- SMTNL2 (smoothelin like 2)
- CATIP (ciliogenesis associated TTC17 interacting protein)
- ZC3H11C (zinc finger CCCH-type containing 11C)
- IDI2 (isopentenyl-diphosphate delta isomerase 2)
- CRYBA1 (crystallin beta A1)
- ERICH6B (glutamate rich 6B)
- S100G (S100 calcium binding protein G)
- LGALS14 (galectin 14)
- GP1BA (glycoprotein Ib platelet subunit alpha)
- GSDMA (gasdermin A)
- CCK (cholecystokinin)
- GJC2 (gap junction protein gamma 2)
- TTC22 (tetratricopeptide repeat domain 22)
- CDC20B (cell division cycle 20B)
- RAD51AP2 (RAD51 associated protein 2)
- FAM163A (family with sequence similarity 163 member A)
- DLX5 (distal-less homeobox 5)
- UBE2QL1 (ubiquitin conjugating enzyme E2 QL1)
- GPR183 (G protein-coupled receptor 183)
- BCAR1 (BCAR1 scaffold protein, Cas family member)
- CNBD1 (cyclic nucleotide binding domain containing 1)
- GTPBP4 (GTP binding protein 4)
- RTL6 (retrotransposon Gag like 6)
- P3H1 (prolyl 3-hydroxylase 1)
- MAP2K7 (mitogen-activated protein kinase kinase 7)
- CHN2 (chimerin 2)
- TTLL10 (tubulin tyrosine ligase like 10)
- INTS5 (integrator complex subunit 5)
- PGPEP1 (pyroglutamyl-peptidase I)
- COX5A (cytochrome c oxidase subunit 5A)
- KCTD13 (potassium channel tetramerization domain containing 13)
- SNRNP25 (small nuclear ribonucleoprotein U11/U12 subunit 25)
- SLC14A1 (solute carrier family 14 member 1 (Kidd blood group))
- ZNF90 (zinc finger protein 90)
- RALGPS1 (Ral GEF with PH domain and SH3 binding motif 1)
- GPATCH2 (G-patch domain containing 2)
- FSTL3 (follistatin like 3)
- GABPB2 (GA binding protein transcription factor subunit beta 2)
- HSBP1L1 (heat shock factor binding protein 1 like 1)
- CRYGS (crystallin gamma S)
- TAF1C (TATA-box binding protein associated factor, RNA polymerase I subunit C)
- STMN3 (stathmin 3)
- FGF18 (fibroblast growth factor 18)
- PTGER4 (prostaglandin E receptor 4)
- POM121L2 (POM121 transmembrane nucleoporin like 2)
- RBBP4 (RB binding protein 4, chromatin remodeling factor)
- OXR1 (oxidation resistance 1)
- TAS2R20 (taste 2 receptor member 20)
- THAP9 (THAP domain containing 9)
- METTL5 (methyltransferase 5, N6-adenosine)
- KREMEN1 (kringle containing transmembrane protein 1)
- IGSF5 (immunoglobulin superfamily member 5)
- NUDT7 (nudix hydrolase 7)
- SLC25A19 (solute carrier family 25 member 19)
- GLRB (glycine receptor beta)
- MAP3K8 (mitogen-activated protein kinase kinase kinase 8)
- CSTF2 (cleavage stimulation factor subunit 2)
- BUB1B-PAK6 (BUB1B-PAK6 readthrough)
- BDH1 (3-hydroxybutyrate dehydrogenase 1)
- INAFM2 (InaF motif containing 2)
- EPHB6 (EPH receptor B6)
- BABAM2 (BRISC and BRCA1 A complex member 2)
- FBXL6 (F-box and leucine rich repeat protein 6)
- SMIM47 (small integral membrane protein 47)
- SLC25A43 (solute carrier family 25 member 43)
- HMOX1 (heme oxygenase 1)
- CWC22 (CWC22 spliceosome associated protein)
- ITFG1 (integrin alpha FG-GAP repeat containing 1)
- KLHL27 (kelch like family member 27)
- CXXC1 (CXXC finger protein 1)
- JAK1 (Janus kinase 1)
- GLMN (glomulin)
- ZP3 (zona pellucida glycoprotein 3)
- CA13 (carbonic anhydrase 13)
- TNFRSF25 (TNF receptor superfamily member 25)
- SLC66A3 (solute carrier family 66 member 3)
- NFYB (nuclear transcription factor Y subunit beta)
